# pyridoxine

Organism: Homo sapiens
Source: Harmonizome dataset LINCS L1000 CMAP Chemical Perturbation Consensus Signatures
Set type: small molecule perturbation
Association: gene-small molecule associations by differential expression of gene following small molecule perturbation
Measurement: gene expression by L1000 assay

A hydroxymethylpyridine with hydroxymethyl groups at positions 4 and 5, a hydroxy group at position 3 and a methyl group at position 2. (Chemical Entities of Biological Interest Ontology, CHEBI_16709)

Increased expression (2):
- NPTXR (neuronal pentraxin receptor)
- EIF1AY (eukaryotic translation initiation factor 1A Y-linked)

Decreased expression (4):
SLC5A6, POLG2, TLK2, HEATR6
